Organism: Homo sapiens
Source: KnockTF
Method: differential expression after knockdown or knockout of a transcription factor or cofactor; direction is not given

Most changed genes, in the source's order (500):
CDH10, TAF13, IL33, ST3GAL5, CAMK2N1, KIT, SLC16A6, SERPINE1, TIMP3, DENND1A, ITGBL1, HELLS, PRR5L, SYT1, MCM10, MYH10, SLC38A4, NUP58, SCG2, ADH1B, EREG, VPS4B, PIGK, KCNS3, NPTX2,
IGFBP1, VASH2, PLCL1, KCTD12, CLN8, CD83, CDCA3, GDI1, PMAIP1, CCL8, PRSS3, HYOU1, MMP1, DIP2C, DEFA6, OXTR, GINS4, NRGN, NDST4, AURKB, H4C8, MMP12, TPCN1, PGR, C3orf52,
ALDH2, FNDC11, GPX7, MEP1A, MCAT, IL7R, DIRAS2, OIP5, MET, CBX4, NEDD4, RAD51AP1, FST, GPR183, DDX51, NETO2, RRM2, ADRA2A, EGR1, BTBD3, TNFSF4, EDNRA, KAT2B, IQCH, E2F8,
LPGAT1, KIAA0319, BANF1, JUP, LMNB2, MEF2A, HSPB6, CYTL1, ISOC1, DTL, GPR162, EPHA4, LITAF, HJURP, RPIA, HEATR3, ATP2A1, STC2, PRL, FBXO5, LIN7A, MAK16, AOX1, CYP26B1, MKI67,
CDC7, PHLDA1, FRAT2, RAB27B, CHFR, CCNA1, VEGFC, H2AZ2, ZFP37, BEX1, RARRES2, FBXL4, TIMM50, SULT1B1, LOC730101, BARD1, RNASEH2A, ASPA, ZNF484, ISLR, SFRP1, CEP55, TIMELESS, TMEM106C, CPVL,
STMN1, PC, NSD2, ZNHIT6, CCDC15, SLC46A3, EXO1, SLIT2, PALMD, LMO3, ZPBP, TRAF2, SPC25, ARF3, UBE2C, KCNMA1, AQP1, GCH1, CSGALNACT1, CDK1, LRRC49, PDE1A, NCAPH, OPRD1, CNIH3,
HAS2, ETS2, BACH2, XYLT1, CNN1, OR3A2, SMC1A, GCA, SERINC5, TES, P2RY14, HSPB7, KIAA0408, RIT2, SPTBN5, APOBEC3B, CDC20, BMAL2, TRIP13, PLEKHH3, PTX3, ALPP, CHRNG, ACOX2, GINS1,
FEN1, RCAN2, TNC, C14orf132, NCAPG2, MOSPD1, SYBU, FABP5, SCN2A, FOXO3, BCHE, SLC28A1, MCM2, DOCK2, KIF15, PTP4A1, HSD17B2, TM7SF3, LAX1, CTNNA3, CKMT2, CD72, STARD8, LZTFL1, ZMIZ1,
KIAA0319L, TDP1, SIX6, GVINP1, PTPN7, RASGRP1, LMNB1, TRPC3, DMD, SDC4, IFI44, SLC25A10, IL24, ABCA1, CYP11A1, ANO3, MC5R, MAS1, ADAM11, ZFYVE26, PCLAF, B3GALNT1, VSIG4, KLK7, HK2,
GPR31, NR5A1, ITGB5, CXCL14, ZWINT, TSPAN13, ZWILCH, MYBL1, OGDHL, EHMT1, LRRC2, CCNF, LOC100130331, OGFRL1, TTK, MAF, CHAC1, MAPK6, RAMP1, KRT5, RAD54L, FCGR2B, NACC2, TMEM140, CARMIL1,
HRC, COLEC10, LMO7, IL1RAPL2, MAD2L1, DGCR11, CDKL2, CKS1B, PODXL, LCP1, IFNA7, FHOD3, ACSL4, SPACA1, MACIR, BZW2, H3C6, IL1R1, DCAF13, TNN, FDXR, IREB2, PLA2G15, DGCR5, CCNE2,
MGP, ACTG2, CSF2RB, FAM186A, PRICKLE3, RBFOX1, ECM2, PHB2, PRRG4, PRDM12, SRD5A3, GSN, GABRA6, HIPK2, SLK, CIRBP, SQSTM1, HSD17B14, RGS17, PLK4, ABCC3, IL17B, ADAMTS3, STK26, EGR3,
CALU, SPAG1, BUB1B, FAM114A1, AMPD1, UNG, LRRC17, PBK, SLC35F2, TP73, PDZK1IP1, STAC, ZNF813, STK39, KCNQ3, ZNF253, SPAST, RNF138, SYNGR3, STX12, SLC2A1, HLA-DOB, RHBDL1, DNAH2, NMNAT2,
CETN1, NPY5R, DNAJC22, GCLM, H3C1, TNFAIP6, EFNB2, NQO1, H4C4, TRIM16, DPYSL3, KIF18B, ADGRE3, SLC7A11, KCNF1, EPHX1, SLC35D2, AMIGO2, PBXIP1, GDF9, WDR37, SKA1, TYMS, VCAN, DLGAP5,
S100A3, MALL, H1-2, NRAS, ATG2B, CRABP2, ZCCHC2, PTGFR, MLLT1, CACNA2D1, ADORA3, MOGAT2, SLCO4A1, DDX10, LYPD1, LTA, ADAM12, TCF15, PRUNE2, TTYH1, KLK6, SPINK5, ZP2, CDCA8, LRRN3,
SLC36A1, ACP5, ESPL1, BNC1, KCNN2, NHERF4, C2CD2, GPR171, F9, KCNS1, AGTR1, TMEM176A, GAB2, POLE2, ATXN1, TPX2, HMGB2, CCNA2, RNASEL, DCAF4, TUBBP5, TMOD2, INSL6, DLK1, PRKAA2,
ANP32CP, NAP1L3, RFXAP, PLA2G4A, B3GALT2, FANCI, ITGA1, ZBTB16, CYFIP2, TMEM35A, GRIA4, DNMT1, C8B, UBE2E3, FOXO1, KIF18A, SPTA1, NELL1, THBS1, TM4SF1, SCPEP1, MCM5, COL15A1, SLC27A6, FNBP1L,
CACNG2, CHST2, FOSL1, C6orf120, AKR1B10, RABGGTB, KDM4D, MCM4, NUDT11, FASTKD4, SCT, MYH3, MAGIX, OR1G1, RBPJL, KRT14, CLSTN3, MSRA, LILRB4, CENPE, CCNB1, HAPLN2, NUAK1, FAM13A, PIK3CA,
LRRC20, ANOS1, MXD3, EDF1, TCN1, EPHX3, SLC18A1, RPS6KB1, CENPM, KIF26B, ORC6, DEPDC1, FOLR2, PCDHB17P, MELK, TRIT1, AMPH, SERPINB7, LRIG1, MUC13, CDKN1C, ADGRE2, RNF17, PRLH, NAALAD2,
SMURF2, NUP205, AP3M2, THSD4, SLC44A1, ZNF365, C5, ASF1B, CP, CYP1A1, GLRA2, SLC6A9, SLITRK5, STRA13, TRAPPC2, ZNF195, H1-10, SEMA3C, RAB36, HTR2B, FRY, ALDH1A3, STIL, PANX1, HEY1

Perturbed factor: ESR1 (DataSet_03_069)
